# Hippocampal Nr2F1 Heterozygous Knockout GSE106302 1

Organism: Mus musculus
Source: Enrichr library RNAseq Automatic GEO Signatures Mouse
Set type: genes differentially expressed between conditions of a GEO RNA-seq study

Up-regulated or higher (250):
Kif27, Tsnaxip1, Sema3b, Htr2c, Arhgef5, Cfap43, Bsg, Ltbp3, Cfap52, Prelp, Ptpn13, Tjp3, Pltp, Slc12a7, Ak7, Pcolce, Mia, Mlf1, Plce1, Ajuba, Atp2a3, Lrrc23, Lmx1a, Erich2, Abhd2,
Mycbpap, Fxyd1, F11r, Six3, Traf1, Tcn2, Epn3, Foxj1, Zfp521, Npffr1, Dnai4, Mgst1, Ebf3, Prkcd, C1s1, Capn6, Lama5, Sqor, Postn, Vcam1, Antxr1, Bcam, Wfdc2, Dnah2, Tspan4,
Klhl30, Adgrv1, Efemp2, Cimap3, Prdm16, Igfbp2, Eomes, Stk36, Pld5, Spag17, Sh3d19, Rsph4a, Tmem237, Spint2, Sowahc, Rsph1, Slco1c1, Pon3, Clxn, Crhr2, Cpq, Inmt, Dab2, Iqgap1, Slc4a2,
Sgms2, Mmp2, Togaram2, Map3k15, Ttc21a, Iqcg, Pdia4, Pcp4l1, Zic1, Map3k19, Sulf1, Itpkb, Odad1, Ccdc102a, Rarres2, Notch2, Wdr72, Ltbr, Lrriq1, Chia1, Fzd7, Ppp1r1b, Kif9, Slc16a8, Gpx8,
Cfap161, 1700024G13Rik, Cgnl1, Cox6b2, Scara5, Pla2g5, Ctnnal1, CR974586.1, Sost, Bmp6, Cfap65, Sned1, Zmynd10, Spef2, Ptbp1, Large2, Abca4, Ctsc, Mdfic, Crb2, Frem1, Ifi27, Sh3rf2, 6820408C15Rik, Tax1bp3,
Ak9, Mmut, Trpm3, Loxl2, Lgals3bp, Iqub, Slc16a2, Krt8, Ttll6, Atp7a, Dnaaf1, Srd5a1, Rdh5, Ocln, Msx1, Ccdc162, Hspb8, Vwa5b1, Agtrap, Lepr, Dnah11, Wfikkn2, Serpinh1, Hydin, Efs,
Slc16a9, Dynlrb2, Tcaf2, Ace, Zic4, Sfrp5, Cfap206, Myo7a, Tmem37, Klk1b22, Col9a3, Armc3, Lrrc36, Lrrc9, Slc38a3, Vim, Cfap45, Steap3, Cfap61, Rassf8, Dnah7b, Dnajb13, Dlk1, Fgfr2, Slc29a4,
Ca12, Fkbp9, Cfap57, Phldb2, Tm4sf1, Isl1, Dlx2, Dmrt3, Ephx1, Scube3, Slc2a12, Vamp8, Il1r1, Sostdc1, Shroom3, Sptlc3, Nek5, Cdkn1c, Smad5, Lbhd2, Phactr2, BC067074, Zic2, Hoatz, Spmip6,
Slc31a1, Tgfbr3, Tmprss11a, Tmem72, Slc12a4, Cd63, Fhad1, Cfap44, Rbm47, Baiap2l1, Lbp, Ppp1r3b, Mmp15, Slc16a12, Cab39l, Mapk15, Cdk1, Bst2, Aif1l, Calml4, Islr, Dnai3, Capsl, Clec3b, Pbxip1,
Sdr42e2, Mrap2, Eps8l2, Col18a1, Col4a5, Col6a3, Hfe, Yap1, Dnai2, Rbp1, Sod3, Catip, Dcdc5, Fbln1, Nid2, Csrp2, Mns1, Zfp185, Kl, Fam47e, S100a11, Vat1l, Cimip5, Zic3, Cfap251

Down-regulated or lower (250):
B3galnt1, Map7d2, Celf4, Vps13a, Apol8, Prph, Trim23, Myh7b, Ttc19, Vxn, Gria3, Mib1, Gas2, Coro6, Lzts3, 9330132A10Rik, Htr1a, Cd72, Fam76b, Npy5r, Prag1, Yaf2, Alox12b, Cdk14, Gm45062,
Abhd3, Tmod2, Scn1a, Zfp58, Cdc25b, Rps6kb1, Rab6a, Them6, Zc3h12b, Ctnnd2, Ano3, B3galt1, Usp45, Olfm3, Schip1, Josd1, Rab18, Cpeb1, Eml5, Pcsk2, Kcnk4, Ppp4r3b, Cela2a, Pnkd, Cadm2,
Asns, Fbxo31, Gm42718, Gucy1b1, Reps2, Cd34, Satb2, Ccdc85a, Purb, B230219D22Rik, Sestd1, Sult2b1, Tmem181a, Adam22, Slc1a2, Fhl2, Rab9b, Mpped1, Csrnp3, Kpna2, AI481877, Gm14387, Stmn2, Usp34, Kcna2,
Gpm6a, Tdo2, Itga4, Dmp1, Lifr, Gng14, Pter, Epop, Akap5, Mtf2, Kcnh7, Gdap1, Cmpk1, Zfp367, Prr36, Trim52, Srsf11, Orc4, Egfem1, Crbn, Gm10327, Tia1, Ywhah, Sidt1, Gnaz,
Pkia, Ell2, Sanbr, Hnrnpdl, Rab11fip3, Atl1, Dmrt2, AI464131, Hook3, Kcnj3, Glt8d2, Ccser2, Galnt13, Zfp365, Gm12573, Mark4, Atrx, Septin6, Syt16, Fmn1, Prss35, Dync1i1, Cacng2, Prrt3, Cdkl1,
Pcmt1, Kcnq3, Pak1, Rab6b, Col19a1, Fut9, Rbm26, Cldn10, Tmem25, Rab30, Dclk1, Gpd2, Wfs1, Map2k6, Panx2, Zfp26, Csnk1g3, Nebl, Nr2f1, Asic2, Brd9, Clcn2, Ankrd33b, Zfp947, Lgalsl,
Gm14914, Rnf150, Pclo, Bcl11a, Gria2, Mmp16, Rasip1, R3hdm1, Lratd1, Ccdc50, Lrrc4c, Cldn34c1, Washc4, Elovl2, Filip1l, Ncald, Acap2, 9330159F19Rik, Ralgapa1, Lurap1l, Nceh1, Sobp, Bend6, Dnmt3l, Agfg1,
C2cd4a, Gm43730, Eloc, Sgtb, Snap25, Rapgef4, Nalf1, Rock2, Rab11fip2, Cemip, Smim10l1, Nrxn1, Nadk2, Ccl27a, Ankrd45, Extl1, Micu3, Ccdc88a, Stbd1, Scai, Samd11, BC048546, Rbm43, Rxfp1, Chl1,
Zfp968-ps, Dpm1, Arhgdig, Pxdn, Sult4a1, Rictor, Rimbp2, Cntnap1, Rnf170, Kras, Marchf7, Guf1, Ppp3r1, Mef2a, Gm9923, Psd3, Pcmtd1, Trim37, Aldh5a1, Epha5, Rbfox3, Lrrc58, Far1, Ttc14, Kcnj11,
Tbr1, Dcun1d4, Akap7, Myh3, mt-Atp8, Creg2, Sacs, Gpcpd1, Gpc5, Gabra1, Kcnip4, H2-T24, Efr3a, Trpa1, 5730409E04Rik, Ext1, D430041D05Rik, Cacna2d1, St8sia1, Pgm2l1, Sertad2, Syt14, Spred1, Abracl, BC030336

Study: GSE106302
